dinoprost-6308
Homo sapiens, Harmonizome dataset CMAP Signatures of Differentially Expressed Genes for Small Molecules

Set type: small molecule perturbation
Association: gene-small molecule associations by differential expression of gene following small molecule perturbation
Measurement: gene expression by microarray

Increased expression (96):
- GPC3 (glypican 3)
- PKD1 (polycystin 1, transient receptor potential channel interacting)
- CYP2A6 (cytochrome P450 family 2 subfamily A member 6)
- GIMAP6 (GTPase, IMAP family member 6)
- TIMM17A (translocase of inner mitochondrial membrane 17A)
- PRELID3A (PRELI domain containing 3A)
- RANBP3 (RAN binding protein 3)
- KIR2DL5A (killer cell immunoglobulin like receptor, two Ig domains and long cytoplasmic tail 5A)
- STC1 (stanniocalcin 1)
- IL11 (interleukin 11)
- REEP1 (receptor accessory protein 1)
- WIPI2 (WD repeat domain, phosphoinositide interacting 2)
- CXCL3 (C-X-C motif chemokine ligand 3)
- STK16 (serine/threonine kinase 16)
- CDV3 (CDV3 homolog)
- ST3GAL6 (ST3 beta-galactoside alpha-2,3-sialyltransferase 6)
- NPHS2 (NPHS2 stomatin family member, podocin)
- ZXDB (zinc finger X-linked duplicated B)
- VCAN (versican)
- BCL2L11 (BCL2 like 11)
- KANK1 (KN motif and ankyrin repeat domains 1)
- ALAD (aminolevulinate dehydratase)
- CCT6B (chaperonin containing TCP1 subunit 6B)
- FRMPD1 (FERM and PDZ domain containing 1)
- CTDSPL (CTD small phosphatase like)
- EHF (ETS homologous factor)
- NOVA2 (NOVA alternative splicing regulator 2)
- NAB2 (NGFI-A binding protein 2)
- FRS3 (fibroblast growth factor receptor substrate 3)
- EPHB2 (EPH receptor B2)
- DZIP1 (DAZ interacting zinc finger protein 1)
- MFGE8 (milk fat globule EGF and factor V/VIII domain containing)
- TGFB2 (transforming growth factor beta 2)
- CYB561 (cytochrome b561)
- RGS12 (regulator of G protein signaling 12)
- ARHGDIA (Rho GDP dissociation inhibitor alpha)
- CD55 (CD55 molecule (Cromer blood group))
- RAB3IL1 (RAB3A interacting protein like 1)
- GTF2A1 (general transcription factor IIA subunit 1)
- RGCC (regulator of cell cycle)
- CLEC4A (C-type lectin domain family 4 member A)
- ZNF222 (zinc finger protein 222)
- SNAPC5 (small nuclear RNA activating complex polypeptide 5)
- AIM2 (absent in melanoma 2)
- VWA5A (von Willebrand factor A domain containing 5A)
- SLC25A16 (solute carrier family 25 member 16)
- PFKFB2 (6-phosphofructo-2-kinase/fructose-2,6-biphosphatase 2)
- DMTN (dematin actin binding protein)
- CDH7 (cadherin 7)
- KPNA5 (karyopherin subunit alpha 5)
- SLC7A8 (solute carrier family 7 member 8)
- CFLAR (CASP8 and FADD like apoptosis regulator)
- VAC14 (VAC14 component of PIKFYVE complex)
- LMBR1L (limb development membrane protein 1 like)
- PRB3 (proline rich protein BstNI subfamily 3)
- CXCL8 (C-X-C motif chemokine ligand 8)
- RABEP1 (rabaptin, RAB GTPase binding effector protein 1)
- PARP3 (poly(ADP-ribose) polymerase family member 3)
- BCL11B (BCL11 transcription factor B)
- KCTD14 (potassium channel tetramerization domain containing 14)
- MYOZ3 (myozenin 3)
- SLC1A4 (solute carrier family 1 member 4)
- OR52A1 (olfactory receptor family 52 subfamily A member 1)
- SAMD9 (sterile alpha motif domain containing 9)
- KCNJ2 (potassium inwardly rectifying channel subfamily J member 2)
- MAPRE2 (microtubule associated protein RP/EB family member 2)
- USP19 (ubiquitin specific peptidase 19)
- PRSS16 (serine protease 16)
- ECPAS (Ecm29 proteasome adaptor and scaffold)
- PCDH9 (protocadherin 9)
- HOMER3 (homer scaffold protein 3)
- BACH1 (BTB domain and CNC homolog 1)
- GK (glycerol kinase)
- KCNS1 (potassium voltage-gated channel modifier subfamily S member 1)
- IGSF6 (immunoglobulin superfamily member 6)
- RAB3A (RAB3A, member RAS oncogene family)
- ABI2 (abl interactor 2)
- ALDOB (aldolase, fructose-bisphosphate B)
- APOA4 (apolipoprotein A4)
- CEACAM5 (CEA cell adhesion molecule 5)
- ZNF44 (zinc finger protein 44)
- PTPN18 (protein tyrosine phosphatase non-receptor type 18)
- SMARCA2 (SWI/SNF related BAF chromatin remodeling complex subunit ATPase 2)
- DENND2A (DENN domain containing 2A)
- QTMAN (queuosine-tRNA mannosyltransferase)
- MATN1 (matrilin 1)
- MAP7 (microtubule associated protein 7)
- SERPINB3 (serpin family B member 3)
- TUBGCP2 (tubulin gamma complex component 2)
- GNAQ (G protein subunit alpha q)
- ZNF37BP (zinc finger protein 37B, pseudogene)
- FLJ11292
- SPTLC2 (serine palmitoyltransferase long chain base subunit 2)
- MBTPS2 (membrane bound transcription factor peptidase, site 2)
- ACTA1 (actin alpha 1, skeletal muscle)
- GPRC5A (G protein-coupled receptor class C group 5 member A)

Decreased expression (100):
RNF121, NABP2, ATAD5, TM7SF3, PEX26, TENM4, SMAD7, PRPH, PRR3, SALL2, BGLAP, FEM1C, GAMT, LY6G5C, SNORA21, PCOLCE, ERCC2, SETBP1, PLA2G7, MED15, MUC7, ZNF787, GCHFR, SUZ12P1, NUPR1,
SH3TC2, CYP27B1, SYNPO, USB1, HSD17B2, MN1, SNIP1, PSKH1, COG7, TRPV1, CCNJ, GPS2, SLC35H1, TTC23, GPATCH2L, PLCD1, GBF1, FAT4, FAM50B, CGREF1, CNIH3, ZNF696, TARS2, ELOVL4, FKBPL,
CALCOCO1, PC, GALT, CLDN15, ZDHHC18, TMEM120B, ZNF862, FAAP100, GPRASP1, FSD1, IRF1, PLA2G15, MMP1, ANTKMT, BACH2, CEP131, GUSBP3, TMEM242, PITPNM1, NDP, PALMD, CNKSR1, BATF3, C6orf47, MICAL3,
B4GALT2, KLF11, CBX4, GDAP1, URM1, ADGRG2, DYNC1I1, AP1G2, STX1A, RNF44, CCDC85C, WDR18, TRAPPC11, CRADD, GNG7, ALKBH4, ZNF358, RPS6KA1, WDR46, HDHD3, EVPL, CEMIP2, NR1H2, CISH, ARHGAP24
